Gene list: BRD-K00846914
Species: Homo sapiens
Database: Harmonizome dataset LINCS L1000 CMAP Chemical Perturbation Consensus Signatures
Set type: small molecule perturbation
Association: gene-small molecule associations by differential expression of gene following small molecule perturbation
Measurement: gene expression by L1000 assay

Increased expression (54):
DYNC2H1 PLSCR3 PLCB3 PFKL ALDOA PSMD9 SPR NIPBL NPPA MAGEA8 CTSV ESRP2 EPHA3 MAD1L1 ACAD10 SPOP ERC1 CDC20 OGDHL ZDHHC11 BBC3 ITGB1 FGFR2 WDR70 HSPA4L
RUVBL1 HPRT1 CAMSAP2 KLK1 MACROH2A2 EI24 CD6 MPZ GUCA1B CPA2 COL4A6 SLC16A8 CYTH3 ANAPC5 PICALM PRR4 RIC8B ZBTB25 SORD CLPX HOMER2 HNRNPUL2 RPL6 EIF4A1 STX17
PIP UGT8 SNF8 SLC35B1

Decreased expression (74):
- PCDH11X (protocadherin 11 X-linked)
- DNAJA3 (DnaJ heat shock protein family (Hsp40) member A3)
- CASQ1 (calsequestrin 1)
- AMPD1 (adenosine monophosphate deaminase 1)
- GTPBP10 (GTP binding protein 10)
- MRPS2 (mitochondrial ribosomal protein S2)
- BFAR (bifunctional apoptosis regulator)
- SCN4A (sodium voltage-gated channel alpha subunit 4)
- TRPC6 (transient receptor potential cation channel subfamily C member 6)
- OR7E24 (olfactory receptor family 7 subfamily E member 24)
- POMT1 (protein O-mannosyltransferase 1)
- ADGRL4 (adhesion G protein-coupled receptor L4)
- PROSER1 (proline and serine rich 1)
- MYH7 (myosin heavy chain 7)
- VPS26C (VPS26 endosomal protein sorting factor C)
- PPP1R3A (protein phosphatase 1 regulatory subunit 3A)
- ABCA11P (ATP binding cassette subfamily A member 11, pseudogene)
- MYH6 (myosin heavy chain 6)
- ZNF702P (zinc finger protein 702, pseudogene)
- CMA1 (chymase 1)
- PPP1R26 (protein phosphatase 1 regulatory subunit 26)
- ATP1B4 (ATPase Na+/K+ transporting family member beta 4)
- LZTS1 (leucine zipper tumor suppressor 1)
- TIE1 (tyrosine kinase with immunoglobulin like and EGF like domains 1)
- ECI1 (enoyl-CoA delta isomerase 1)
- MREG (melanoregulin)
- EPHB1 (EPH receptor B1)
- ADAM3A (ADAM metallopeptidase domain 3A (pseudogene))
- RAB11FIP3 (RAB11 family interacting protein 3)
- NR2F6 (nuclear receptor subfamily 2 group F member 6)
- TRDN (triadin)
- HRC (histidine rich calcium binding protein)
- BRINP2 (BMP/retinoic acid inducible neural specific 2)
- EMCN (endomucin)
- CREB3 (cAMP responsive element binding protein 3)
- ARAP3 (ArfGAP with RhoGAP domain, ankyrin repeat and PH domain 3)
- CHIT1 (chitinase 1)
- FAM114A1 (family with sequence similarity 114 member A1)
- ZFPM2 (zinc finger protein, FOG family member 2)
- CDH5 (cadherin 5)
- DUSP13B (dual specificity phosphatase 13B)
- CDH9 (cadherin 9)
- CNDP2 (carnosine dipeptidase 2)
- DNASE1L3 (deoxyribonuclease 1L3)
- PMM2 (phosphomannomutase 2)
- BST2 (bone marrow stromal cell antigen 2)
- TDRD1 (tudor domain containing 1)
- ARHGEF15 (Rho guanine nucleotide exchange factor 15)
- ZNF257 (zinc finger protein 257)
- IL16 (interleukin 16)
- DAXX (death domain associated protein)
- ITPKB (inositol-trisphosphate 3-kinase B)
- MYH1 (myosin heavy chain 1)
- NOTCH4 (notch receptor 4)
- NRG2 (neuregulin 2)
- MLYCD (malonyl-CoA decarboxylase)
- CSRP3 (cysteine and glycine rich protein 3)
- ZNF492 (zinc finger protein 492)
- ECHDC3 (enoyl-CoA hydratase domain containing 3)
- FAM13C (family with sequence similarity 13 member C)
- MID1 (midline 1)
- PKNOX2 (PBX/knotted 1 homeobox 2)
- GM2A (ganglioside GM2 activator)
- ENTREP2 (endosomal transmembrane epsin interactor 2)
- NFE2L3 (NFE2 like bZIP transcription factor 3)
- OPRM1 (opioid receptor mu 1)
- PNPLA4 (patatin like domain 4, phospholipase and triacylglycerol lipase)
- POU3F4 (POU class 3 homeobox 4)
- C3orf36 (chromosome 3 putative open reading frame 36)
- TBL1X (transducin beta like 1 X-linked)
- MAGEC3 (MAGE family member C3)
- PXMP2 (peroxisomal membrane protein 2)
- HCRTR2 (hypocretin receptor 2)
- CREBL2 (cAMP responsive element binding protein like 2)
